Organism: Homo sapiens
Source: DSigDB
Evidence: expression signature from Connectivity Map microarrays

Up in MCF7 cells (2):
- CYP1B1 (cytochrome P450 family 1 subfamily B member 1)
- CYP1A1 (cytochrome P450 family 1 subfamily A member 1)

Compound: tetrahydroalstonine
